# ORMDL1

Organism: Homo sapiens
Source: CM4AI KOLF21J CRISPRi Gene Perturbation Atlas, Harmonizome

Up-regulated genes (225):
GLRX2, C11orf68, GHITM, GSTM5, SPATA22, KIF4B, CYP4A11, FAM187B, CFAP263, SLC13A2, TRIM67, GSTA2, SEC62, UBE2L6, MRNIP, ZNF530, OIT3, NRBP1, ODC1, TRPM2, SIGLEC1, TTC23, ITGAX, POU2AF1, SLC1A7,
IFNL4, GOLGA6D, SLC8A2, ADRM1, SIRPB2, FBXO44, RAB29, ETV1, PSMB4, MROH2A, PAGE2B, ARPC3, CYP2R1, CCDC188, TG, HLA-DPA1, GARIN6, SLC16A8, PCDHGA9, CFH, SGCD, GH1, MPP4, KCNE1, MAGED4B,
ITGA8, PDK4, AQP10, IQSEC2, MS4A3, RLN3, SYTL4, IL1RN, CMTR2, SETSIP, ROS1, SLC23A3, RFX6, ARHGAP10, TMEM235, SMIM35, ADRB3, SAA1, MNAT1, TNFSF8, DMRTB1, TMEM14B, UBE2U, NR0B1, SLC16A12,
PIK3IP1, GNG5B, SUSD4, STING1, TTC38, MRPL19, PDIA2, TPPP, LRTM2, LMOD3, CD3E, RAB18, RAB6D, LHX3, ARHGAP29, A4GALT, IL23R, ABCA8, SRMS, MAGEA2B, CHCHD1, NAIF1, TUBB8B, PAX2, GTSE1,
VGLL2, PCDHGA1, YBEY, GFUS, PCDHA2, LGI1, SEC23B, DRP2, SPRR2A, ZNF208, PATE1, MYL10, THOC3, CYP2E1, MYOC, SPINK7, TF, RPL34, GP2, COX7B2, LPO, SBSPON, NANOS2, FAM81B, EZHIP,
PTBP3, H1-8, SLC19A1, ZNF354B, CRYGA, TP53BP2, CD5L, SHMT2, CD14, KIF9, KRT13, CDR2, BOLA2, SPINT3, SPATA6L, CHFR, CIMAP1A, CALHM3, ADGRG7, DMBX1, PPY, WEE1, GGT6, KCNA6, MUC13,
SLC26A4, MFAP3L, C1orf141, ARMCX6, LCE1C, LRRC53, PLPPR3, TPRX1, NTSR1, SPAG8, LRRN4, OXGR1, DRC7, LRRC31, CFLAR, BPIFB2, STOML3, RTN4, CLEC1A, PPEF2, MINAR2, H2BW2, AP3B2, CEP85, SIGLEC9,
SAMD5, CSAG3, ITGB2, TRAPPC1, OR5V1, PRSS54, ZDHHC24, IFNK, GBX2, HBB, MOK, HEBP1, HKDC1, CCND2, ZNF474, WT1, SUN3, WDR38, CTSW, CTRC, KLHL33, GRP, PGA3, NTSR2, GCOM1,
SCO2, MYLK2, HMX1, EDNRA, CXCL2, IL4, GOLGA8Q, CXCL11, ST6GALNAC4, MOBP, GIMAP7, HEPACAM, ACSL3, DCXR, TOPAZ1, PPARGC1B, PRB4, CKAP4, IL17RA, COMP, CCDC87, EPHA2, TH, HSFX4, OR52H1
